# AE-74-SQ33_1uM

Organism: Homo sapiens
Source: Harmonizome dataset NIBR DRUG-seq U2OS MoA Box Gene Expression Profiles
Set type: drug perturbation
Association: gene-drug perturbation associations by differential expression of gene following drug perturbation
Measurement: gene expression by RNA-seq

Dose=1uM, Pralnacasan, Caspase 1 (IL-1beta Converting Enzyme) Inhibitors targeting CASP1 (Novartis, 153270)

Increased expression (9):
- MYL2 (myosin light chain 2)
- RBBP8NL (RBBP8 N-terminal like)
- C19orf33 (chromosome 19 open reading frame 33)
- GUK1 (guanylate kinase 1)
- HDAC5 (histone deacetylase 5)
- CRYAB (crystallin alpha B)
- KRT18 (keratin 18)
- ATP6V0B (ATPase H+ transporting V0 subunit b)
- RPL35 (ribosomal protein L35)

Link: https://pubchem.ncbi.nlm.nih.gov/compound/153270
